Organism: Homo sapiens
Source: Enrichr library LINCS L1000 Chem Pert
Set type: genes differentially expressed after treatment with a drug or compound
Resource: https://clue.io/

Up-regulated or higher (25):
INSM1, TENT5A, PECAM1, TAC1, QDPR, GNAS, ITPR1, NIBAN1, MGLL, AKAP8L, FGF13, CALB1, PRG2, LIMCH1, IL1R2, FGFR2, MAPK13, SNAP25, MMP1, CHGB, YWHAB, PRSS2, FOS, DEPTOR, CD44

Down-regulated or lower (40):
- ADD3 (adducin 3)
- AMIGO2 (adhesion molecule with Ig like domain 2)
- BST2 (bone marrow stromal cell antigen 2)
- CDC14B (cell division cycle 14B)
- CHI3L1 (chitinase 3 like 1)
- CNTNAP2 (contactin associated protein 2)
- COL8A2 (collagen type VIII alpha 2 chain)
- DLD (dihydrolipoamide dehydrogenase)
- DPYSL3 (dihydropyrimidinase like 3)
- FABP4 (fatty acid binding protein 4)
- FHL1 (four and a half LIM domains 1)
- GBP1 (guanylate binding protein 1)
- GLDC (glycine decarboxylase)
- GLIPR1 (GLI pathogenesis related 1)
- HBB (hemoglobin subunit beta)
- IL7R (interleukin 7 receptor)
- ITGBL1 (integrin subunit beta like 1)
- JCHAIN (joining chain of multimeric IgA and IgM)
- LPAR6 (lysophosphatidic acid receptor 6)
- LRRC17 (leucine rich repeat containing 17)
- MCUB (mitochondrial calcium uniporter dominant negative subunit beta)
- MME (membrane metalloendopeptidase)
- NPIPB3 (nuclear pore complex interacting protein family member B3)
- PEX11A (peroxisomal biogenesis factor 11 alpha)
- PIK3R1 (phosphoinositide-3-kinase regulatory subunit 1)
- PPWD1 (peptidylprolyl isomerase domain and WD repeat containing 1)
- PRDX2 (peroxiredoxin 2)
- PTN (pleiotrophin)
- PXDN (peroxidasin)
- S100A12 (S100 calcium binding protein A12)
- SERPINB9 (serpin family B member 9)
- SLC38A1 (solute carrier family 38 member 1)
- SLC5A3 (solute carrier family 5 member 3)
- SPARC (secreted protein acidic and cysteine rich)
- STC2 (stanniocalcin 2)
- TNFRSF21 (TNF receptor superfamily member 21)
- TNPO1 (transportin 1)
- TPM1 (tropomyosin 1)
- TRIM22 (tripartite motif containing 22)
- VEGFC (vascular endothelial growth factor C)

Gene set: LJP006 MCF10A 3H-imatinib-3.33
